Organism: Homo sapiens
Source: Harmonizome dataset Tahoe Therapeutics Tahoe 100M Perturbation Atlas
Set type: drug perturbation
Association: gene-drug perturbation associations by differential expression of gene following drug perturbation
Measurement: gene expression by RNA-seq

Increased expression (100):
- HSP90AA1 (heat shock protein 90 alpha family class A member 1)
- HSP90B1 (heat shock protein 90 beta family member 1)
- TOP2A (DNA topoisomerase II alpha)
- MKI67 (marker of proliferation Ki-67)
- SMC4 (structural maintenance of chromosomes 4)
- HSP90AB1 (heat shock protein 90 alpha family class B member 1)
- CENPF (centromere protein F)
- TXNRD1 (thioredoxin reductase 1)
- HSPD1 (heat shock protein family D (Hsp60) member 1)
- TPI1 (triosephosphate isomerase 1)
- ANXA1 (annexin A1)
- CALR (calreticulin)
- PTMA (prothymosin alpha)
- CANX (calnexin)
- HNRNPU (heterogeneous nuclear ribonucleoprotein U)
- RRM2 (ribonucleotide reductase regulatory subunit M2)
- NUCKS1 (nuclear casein kinase and cyclin dependent kinase substrate 1)
- XPO1 (exportin 1)
- H1-0 (H1.0 linker histone)
- HDAC9 (histone deacetylase 9)
- TPX2 (TPX2 microtubule nucleation factor)
- PDIA6 (protein disulfide isomerase family A member 6)
- DIAPH3 (diaphanous related formin 3)
- PTGES3 (prostaglandin E synthase 3)
- BIRC3 (baculoviral IAP repeat containing 3)
- RAB7A (RAB7A, member RAS oncogene family)
- WWOX (WW domain containing oxidoreductase)
- CBX3 (chromobox 3)
- NPM1 (nucleophosmin 1)
- HNRNPA2B1 (heterogeneous nuclear ribonucleoprotein A2/B1)
- GAPDH (glyceraldehyde-3-phosphate dehydrogenase)
- KTN1 (kinectin 1)
- CENPE (centromere protein E)
- SYNE2 (spectrin repeat containing nuclear envelope protein 2)
- HSPB1 (heat shock protein family B (small) member 1)
- CALM2 (calmodulin 2)
- PPP6R3 (protein phosphatase 6 regulatory subunit 3)
- PA2G4 (proliferation-associated 2G4)
- KPNB1 (karyopherin subunit beta 1)
- YAP1 (Yes1 associated transcriptional regulator)
- ERO1A (endoplasmic reticulum oxidoreductase 1 alpha)
- DEK (DEK proto-oncogene)
- ROBO2 (roundabout guidance receptor 2)
- SMCHD1 (structural maintenance of chromosomes flexible hinge domain containing 1)
- TUBA1B (tubulin alpha 1b)
- PDIA3 (protein disulfide isomerase family A member 3)
- FTL (ferritin light chain)
- PFN1 (profilin 1)
- PSMD2 (proteasome 26S subunit ubiquitin receptor, non-ATPase 2)
- KIF4A (kinesin family member 4A)
- NLGN1 (neuroligin 1)
- LOC102724023 (glutamine amidotransferase class 1 domain containing 3B)
- STMN1 (stathmin 1)
- TPR (translocated promoter region, nuclear basket protein)
- MED13L (mediator complex subunit 13L)
- ENO1 (enolase 1)
- LDHA (lactate dehydrogenase A)
- HMGA2 (high mobility group AT-hook 2)
- CNRIP1 (cannabinoid receptor interacting protein 1)
- ARL6IP1 (ARL6 interacting reticulophagy regulator 1)
- SF3B2 (splicing factor 3b subunit 2)
- ASPM (assembly factor for spindle microtubules)
- YBX3 (Y-box binding protein 3)
- NDC80 (NDC80 kinetochore complex component)
- KIF5B (kinesin family member 5B)
- ARID4B (AT-rich interaction domain 4B)
- CIP2A (cellular inhibitor of PP2A)
- SMC1A (structural maintenance of chromosomes 1A)
- PRRC2C (proline rich coiled-coil 2C)
- PRKDC (protein kinase, DNA-activated, catalytic subunit)
- CKAP5 (cytoskeleton associated protein 5)
- HSPA5 (heat shock protein family A (Hsp70) member 5)
- KRR1 (KRR1 small subunit processome component)
- P4HA1 (prolyl 4-hydroxylase subunit alpha 1)
- TPM3 (tropomyosin 3)
- ANLN (anillin, actin binding protein)
- MBNL1 (muscleblind like splicing regulator 1)
- ACTR2 (actin related protein 2)
- EIF4A1 (eukaryotic translation initiation factor 4A1)
- P4HB (prolyl 4-hydroxylase subunit beta)
- CCDC88A (coiled-coil and HOOK domain protein 88A)
- CLTC (clathrin heavy chain)
- SGO2 (shugoshin 2)
- HMGB1 (high mobility group box 1)
- TBC1D5 (TBC1 domain family member 5)
- ECT2 (epithelial cell transforming 2)
- ATP5F1E (ATP synthase F1 subunit epsilon)
- ROCK2 (Rho associated coiled-coil containing protein kinase 2)
- HNRNPM (heterogeneous nuclear ribonucleoprotein M)
- STAG2 (STAG2 cohesin complex component)
- FUS (FUS DNA/RNA binding protein)
- KPNA2 (karyopherin subunit alpha 2)
- PDIA4 (protein disulfide isomerase family A member 4)
- LDHB (lactate dehydrogenase B)
- HSPH1 (heat shock protein family H (Hsp110) member 1)
- DDX46 (DEAD-box helicase 46)
- IGF2BP3 (insulin like growth factor 2 mRNA binding protein 3)
- ADIPOR2 (adiponectin receptor 2)
- NIPBL (NIPBL cohesin loading factor)
- HMGB2 (high mobility group box 2)

Decreased expression (100):
VIM, AREG, ZBTB20, SMURF2, SLC38A2, UAP1, DPYD, RPS12, RPL37A, RASAL2, RPS13, MYL12A, RPS29, EHBP1, RPS6, BCHE, RPL11, CELF2, RPL31, PCDH7, LRRTM4, SERPINB2, TPT1, GJA1, CUBN,
EIF1, RPL26, SCD, SLC2A3, FBXO11, EIF4A2, IPO7, RPL37, PTPRZ1, RERE, RPL35A, RPS27A, TMSB10, SBF2, NDUFV2, MARCHF4, CCN2, NEBL, SRGAP1, RPS23, NABP1, RPS16, RPS20, MMP12, NR5A2,
RPS3, PRR16, AKT3, FEZ2, ANKRD28, MACF1, PHLDA1, SPIRE1, HIVEP2, RPS17, RPS25, CMIP, STARD4, SLC25A3, ANKUB1, KCNQ5, MTAP, CARD16, RPL38, ASPH, MCL1, ERBB4, WSB1, CSNK1A1, NAV3,
RPL3, TBC1D32, RPL7A, DENND5A, RPS11, EIF4G3, RHBDD1, YEATS2, RIMKLB, EIF4B, RPL28, LMO7, MTPN, FSTL5, SLC7A5, SEMA3A, DKK1, ATF4, RASA2, RPL15, TFPI, FGFR1, MEMO1, CLDN1, SPRED2

Gene set: APTO-253_A-427
APTO-253 perturbation in A-427 cell line (Tahoe Therapeutics)
